# Hydroxyurea-59 mg/kg in Saline-Rat-Bone marrow-1d

Organism: Rattus norvegicus
Source: Enrichr library DrugMatrix
Set type: genes differentially expressed in rat or human cells and tissues after a compound
Resource: https://ntp.niehs.nih.gov/drugmatrix/

Up-regulated or higher (277):
Cdo1 Triobp Ier2 Eif4a1 S100a9 Atp6v0b Dpp7 Acyp1 Cpne3 Rrp7a Gpsm3 Kmt5c Capg Acta1 Septin1 Cep85 Bud23 Arrb2 Ifngr2 Slc40a1 Lyl1 Xpo7 Tmem50a Ythdf1 Ppp1r18
Emc10 Mknk1 Cdkn1c Rbm22 Ppp1r12c Mta2 Sirt7 Bnip3l Rab4b Cog2 Diaph1 Gusb Serp1 H1f0 Smco4 Arhgef3 Itgb2 Glul Tln2 Ypel3 Lcn2 Id1 Nkg7 Axl Arhgdib
Psmd13 Slc35b2 Prelid1 Hspa8 Col9a2 Syk Fxyd2 Tmcc2 Tnip1 Prr13 Tnni2 LOC366772 Mogs Zdhhc16 Msrb1 Mpp1 Mrps5 Col1a1 Ldha Pik3cd Tyrobp Ubqln4 Plbd1 Gstp1 Rcn3
Wbp2 Ubl3 Arrdc1 Wtap Rassf4 Comp Sh3bgrl3 Mavs Tes Vdac2 Cggbp1 Hp Npc2 Stat3 Hip1r Cotl1 Cstb Cd74 Ybx3 Ggh Sdcbp Ctsf Msl1 C1qbp Ptpn18
Ceacam1 Dgat2 Atp6ap2 Mt3 Chac1 Rai14 Sptlc1 Acaa2 Arap1 Cib1 Sema6b Mrpl28 Jak3 Oas1k Rgs2 Anpep B3GNT1 Gpx3 Ankrd13a Dpagt1 Abcb6 Ostf1 Fcnb Atp6v1a Tmem176a
Mocs1 Cxcl12 Bpgm Plcb2 Pum3 Col10a1 Laptm4b Zfp469 Atp6v1c2 Tmed10 Rab11a Psme4 Gorasp1 Sf3b2 Stim1 Rnf10 Vsir Pitpnm1 Dennd4b Tm9sf2 Mif Rpl6 Amfr Cisd1 Racgap1
Prmt2ip Prodh1 Macroh2a1 Il16 Acp5 Oip5-as1 Fcgrt Mgmt Tmed9 Rsad2 Cox14 Sparc Rnpep Odc1 Tcp11l2 Tagln2 Tnc Pgam1 Cavin3 Fgl2 Ptpn6 Commd8 Hck Rhog Arhgap45
Amigo3 Limd2 Smap2 Jchain Txnip Alas2 Tsen34 Anxa1 Tpm2 Tmed7 Tcp1 Gpc1 Zranb3 Grn Rtl8a Lrg1 Cdipt Sod2 Card19 Map4k3 Dnpep Glmp Rps3a Cln6 Pld2
Tollip Chst12 Adam15 Usf2 Spcs3 Dapk1 Flna Cops4 Eef1b2 Ibsp Tnfsf12 RT1-DMb Clec4a3 Med25 Fastkd2 Asic3 Myadm Hnrnpk Psma4 S100a4 Lamp1 Gda Slc7a1 Fcna Ccdc12
Axin1 Col6a3 Gmfg Serpina3m Mvd Ap1s2 Col2a1 Mmp9 Skap2 Git2 Osgin1 Selenbp1 Rab24 Septin9 Itpa Lamtor4 Pglyrp1 Laptm5 Nsun2 Gnb1 Cpt1a Wdr1 Osbpl9 Gars1 Use1
Tor1aip1 Tbc1d2b Cebpd Itm2c Prph Usp3 Lsp1 Hapln1 Stk10 Spp1 Cnn2 Atp5mc3 Sert1 Tmem134 RT1-Da Gbe1 Psmb3 Rassf5 Ptp4a3 Unc93b1 Baz1b Papss1 Ccl6 Id3 Acsl4
Lrba Pcolce

Down-regulated or lower (323):
Churc1, Mtch2, Srgn, Cfl1, Rpl32, Prim1, Ppp1r9b, Eif5b-ps1, Cd36, Mpst, Banf1, Hopx, Tarbp2, Prpf38b, Alad, Mrps23, Rack1, Smc3, Dnajc9, Nme1, Acta2, Ciao2a, Sdhd, Tardbp, Pnp,
Sdf2l1, Mki67, Prkag1, Ppp2r1b, Adora3, P4hb, Dstn, Fth1, Ca2, Trir, Cox7b, RGD1565157, Ucp2, Pts, Hnrnpf, Cxxc5, Rab11b, Csrp1, Spag9, Eif2s2, Arpc1b, Rps7-ps20, Pabir1, Capn15, Txn1,
Prdx1, Cd63, RGD1561181, Ctse, Eef1g, Hadhb, Cks2, Ncapd2, Rps17, Ndufb10, Rbm8a, Snrpel1, Popdc2, Pgk1, Fn3k, Dynll1, Rpsa, Gclc, Mxd3, Atp2b1, Bola3, Canx, Ccne1, Tpt1, Hnrnpa1,
Uqcrc2, Sephs1, Mybl2, Nek7, Clta, RBMXRT, Psmc5, Zfyve21, Cdc45, Ubqln1, Cdc25b, Akr1a1, Mgst1, Stip1, C17h6orf62-ps1, Rpl12, Nmnat3, Rps5, Bst1, Kel, Psma6, Rps10, Rps19, Gsta2, Psma1,
Selenop, Cited4, Taldo1, Rpl10a, Atp5pb, Plac8, Aurkb, Vdac3, Akt2, Ttyh3, Prc1, Mapre1, Lrwd1, Exosc7, Hrg, Ccna2, Haus4, Cacybp, Slu7, Pecr, Ube2b, Tubb5, Ctbp1, Rnf19a, Nudt4,
Trim28, Psme3, Lig1, Usp7, Cdip1, Npm1, Ezh1, Cltc, Prdx4, Calm2, Gypc, Stmp1, Fam117a, H2az2, Pdcd6ip, Eef1e1, Fam76a, Idh3g, Ndufs7, Msh2, Ran, Ybx1, Pnrc1, Rps11, Arf5,
Sdhb, Srsf5, Kcnn4, Ppp1cc, Abcb10, Trak2, Rpl35a, Mmp14, Kifc1, Lig4, Prf1, Pole4, Mcm5, Ewsr1, Mrpl53, Top1, Lgals3bp, Kmt5a, Pcna, Copb2, Gclm, Tmem256, Nlgn2, LOC498277, Cdkn2c,
Sec22b, Rps20, Mcm4, Slc25a3, Rpl29, Bcas2, Rps8, Tpm4, Fech, Pck2, Tmbim6, Memo1, Hspe1, Mag, Cdc42, Ppm1a, Cmpk1, Kcna2, Rab8b, Pfdn5, Tln1, Atad2, Fen1, Hspa5, Ddx6,
S100b, Nptxr, Rpl23, Hprt1, Rec114, Anp32e, Tacr1, Gabarap, Brms1, Atp5po, Tmed2, Usp21, Hmga2, Atp5mc1, Tuba1b, Cdr2, Cox5a, Rpp30, Map3k12, Hmgb1, Supt16h, Pdia3, Mthfd2, Immt, Rbm3,
Tspan8, Alox15, Maf1, Cycs, Spc24, Hipk1, Kif18b, Wnk1, Dek, Sltm, Selenof, Tmem14c, Ncaph2, Rrm1, Orai1, Nop53, Rps15, Timm23, Smad5, Ctsz, Dhrs1, Ints13, Ctsh, Hemgn, Mylk2,
Cd48, Prr14, Slpi, Atp5mf, Kdelr1, Rfc3, Isy1, Mdc1, Tfrc, Rbbp6, Cic, Dut, Srsf11, Sod1, Ndufb8, Slc7a7, Dazap1, Rpl10, Incenp, Minpp1, Myh9, Emb, Oxa1l, Psmb7, Eif2ak1,
Ap2m1, Fam111a, Nup153, Net1, Hmgb2, Atp5f1d, Gpnmb, Hk1, Tubb4b, Inhbe, Atp5mc2, Fbxw5, Pole, Hmbs, Mrfap1, RGD1564906, Dctpp1, Psma2, Rfwd3, Mpc1, Tk1, Lyz2, Sec11a, Guk1, Anapc2,
Ypel4, Sike1, Prdx2, Ldhal1, Tyms, Snx3, Rb1, Mrpl18, Bcl2l13, Glod5, Atp1b3, Dlgap5, Micos10, Emc3, Prg2, Raly, Wdr45, Hectd1, Dnmt1, Sub1, Tmem183a, Nudt21, Slc16a1
